# LJP008 A375 24H-IOX2-3.33

Organism: Homo sapiens
Source: Enrichr library LINCS L1000 Chem Pert
Set type: genes differentially expressed after treatment with a drug or compound
Resource: https://clue.io/

Up-regulated or higher (28):
- SYNM (synemin)
- WDTC1 (WD and tetratricopeptide repeats 1)
- MAGEA3 (MAGE family member A3)
- MLF1 (myeloid leukemia factor 1)
- REG1A (regenerating family member 1 alpha)
- GAS6 (growth arrest specific 6)
- CYP1B1 (cytochrome P450 family 1 subfamily B member 1)
- STK38L (serine/threonine kinase 38 like)
- RGCC (regulator of cell cycle)
- ANPEP (alanyl aminopeptidase, membrane)
- IGFBP2 (insulin like growth factor binding protein 2)
- ARL4A (ARF like GTPase 4A)
- WFDC1 (WAP four-disulfide core domain 1)
- WDR7 (WD repeat domain 7)
- KLK11 (kallikrein related peptidase 11)
- FBN2 (fibrillin 2)
- GATM (glycine amidinotransferase)
- ALDH1A1 (aldehyde dehydrogenase 1 family member A1)
- KRT15 (keratin 15)
- SULF1 (sulfatase 1)
- DDX3Y (DEAD-box helicase 3 Y-linked)
- PNMA8A (PNMA family member 8A)
- MME (membrane metalloendopeptidase)
- SPP1 (secreted phosphoprotein 1)
- GSTA1 (glutathione S-transferase alpha 1)
- PODXL (podocalyxin like)
- MAGEA6 (MAGE family member A6)
- TGFA (transforming growth factor alpha)

Down-regulated or lower (43):
GSPT2, EIF5A, CXCL13, CHI3L2, LOXL2, GUSBP3, ENPP1, PHACTR2, PDIA3, LOC100505650, NVL, GAPDH, ATP6V0E1, GPX3, C1R, IL6ST, GNG12, CNIH4, HLA-DRA, SLC26A2, SQOR, FOXO1, LGALS2, MRPL19, NAMPT,
PRKACB, GLDC, PRKAR2B, C6orf62, IRF8, CXCR4, DSG1, TFPI2, CST6, CAMK2N1, SLC26A3, MPHOSPH8, TNPO1, SLC38A2, HOPX, CCR7, PLOD2, CXCL14
